canthaxanthin
Homo sapiens, Harmonizome dataset LINCS L1000 CMAP Chemical Perturbation Consensus Signatures

Set type: small molecule perturbation
Association: gene-small molecule associations by differential expression of gene following small molecule perturbation
Measurement: gene expression by L1000 assay

Increased expression (324):
CASP10, DYNLT3, CBFA2T2, RPS4Y1, MT2A, CTSV, SLC2A1, TICAM1, TPTE, TM9SF4, PLSCR3, PREPL, CRYBG3, SPAG4, FEZ2, SPTAN1, DSCR4, TRIM36, CD5, UNC45A, COL9A2, HK2, TCHH, UBFD1, SEMA4F,
NPRL2, TNFAIP8, PDCD6IP, CDSN, KIF21B, SLC9A5, PHACTR4, RNF122, CXADR, IL18BP, STC1, HERC3, SELPLG, MCCC2, LIG3, KIF5A, ABCG2, GTPBP8, MAGEC2, COMMD9, SLC66A3, CAST, TBC1D9B, FZD6, NEURL1,
DCP1A, RNF123, MYH10, CHRM4, HDAC11, DEFA6, PHF1, COLGALT2, DUOX2, PIP4K2C, CCN6, RAB3B, SORT1, SERPINB7, ARHGEF38, MUC5AC, CELSR2, YWHAB, FGFR3, CCNP, ITFG1, YIPF1, STXBP6, ZMYM2, PDZK1IP1,
TFF1, KCNE2, A2M, MAGEA1, CBLIF, NFKBIB, MINPP1, FRZB, SOD3, TFAP2C, DEFB4A, PPP2R3A, ETV1, TNFRSF4, TMPRSS6, EGF, KDM5D, ITCH, TMEM161A, KLF11, ACAT2, ACAD10, KRT1, ZDHHC8BP, SIRT2,
CETN1, LUZP4, B4GALNT1, COX6A1, ABCA4, MAST2, HIC2, KDM3A, SSX1, CORO2A, HOMER2, PSME4, SLCO3A1, MEA1, SLC2A3, AK4, RAPGEF3, HSD17B11, COL4A5, RACK1, PDHX, SERINC5, ELMO1, ELK4, ADM2,
PXMP4, PTPRN2, S100A7, SLC25A14, STARD5, CEACAM4, PIM2, DDX41, MT1HL1, FRY, MAS1, EPHB6, HOMER1, OSBPL11, MAGEA12, OASL, IL24, DIPK1A, TPSG1, CORO7, PTGDR2, OR10H3, NT5DC3, FMO4, MED31,
C14orf93, PFKFB4, TRIT1, TMEM53, STRN, NUP214, NECAB3, LETM1, NCK2, TZMP1, DVL2, ZEB1, GNB3, RALGAPB, CD47, SOX3, BMP8A, RAB5A, CSF2, PSMC4, SPAM1, MAP4K3, ABCB9, RLN1, G3BP2,
LAS1L, IQSEC1, PLCG1, MAP2K4, CEP57, MYH11, UBE3B, HGD, ZNF589, CYB5R1, GTF3C1, EML4, RNF185, SMPDL3A, IFNAR1, PSMD4, MPDZ, LAX1, DIPK2B, BACH1, SELL, TESPA1, SPDEF, PRKAR2A, ANKZF1,
STYXL1, STAM, SVIL, RBM14, NUDT11, ZBTB10, PRDM2, TCFL5, DLL3, TENT5C, PI3, NFATC2IP, OLIG2, CELSR3, FAAH, OPRD1, REEP5, CFI, KLHL18, RPL27A, OR2S2, ETNK1, MOSPD2, MED27, FEM1C,
PTPRS, KCNG2, CENPA, TMEM33, VAPB, PDIA2, SLIT1, PREB, KHSRP, SASH1, SPINK4, GID4, DSG1, CTC1, DDX3Y, PPME1, MAGEH1, DGKG, C1orf116, PRDM1, CHN1, SEL1L, GTF3C2, SLC29A3, NXPH4,
TRAPPC14, SLC26A6, GPRC5D, NAGPA, GARRE1, ATXN2, USP9X, PRKCQ, MTSS1, MAGEA3, GRPR, RPGRIP1, DPF1, DUSP7, AFTPH, KRT85, UBA6, TMSB10, LHX3, TULP1, TUBA1B, MORC4, LIM2, VPS35, TIAM1,
KCNJ16, GIMAP5, CASR, WNT10B, LINC00652, BLVRB, SURF1, PDK1, OR1G1, DRG2, MIA3, IER5, ZNF706, CHRNB2, ACTR1B, RTL8C, TRIM33, NALF1, FMO2, WDR48, ATP10B, MYDGF, APBA2, DNASE1L2, CADPS,
OSMR, SLC35A3, PTPRG, APOL6, RBMX2, INTS11, KPLCE, CLEC2B, SNRNP27, PSORS1C2, SEMA7A, HSD17B4, RRH, DZIP1, EIF2B4, CSGALNACT1, DENND1C, KIF13B, RFPL3, LEF1, NDNF, ELANE, FMNL1, ELOVL2

Decreased expression (333):
RBM34, PRKCH, NOS3, XIC, ADRA1D, KCNJ12, SEMG2, NAE1, GP6, REPIN1, PRPF40A, ACAT1, DESI1, MCCC1, ZMYM6, ARIH1, APAF1, BIRC2, NRG2, FLT3, CTBP2, NCOA2, GTPBP4, ZNF132, OPRM1,
INTS14, TBX6, CCNA2, PBOV1, ICE2, H1-0, NOX3, IL12B, CD72, CD9, INPP5A, GFI1, PROCR, TARDBP, LHCGR, NFIX, PACRG, TAB1, EVL, MUC7, GPX1, CDKL1, C22orf31, YEATS4, PDIA3,
TUBB1, RPAP2, ZNF484, CUL5, ADAMTS20, DNASE2B, MORC1, CKMT2, SRSF4, RAB13, CFTR, KRR1, TXNL4A, PLA2G2F, CDR1, ADIRF, ITPR2, CCL15, RAB40A, MTNR1A, GLCE, GNA12, TNFSF15, ZNF549, ALDH1L1,
MMRN2, PRLR, ESR2, F2RL3, CHST8, ANP32A, ITM2B, THAP11, DIXDC1, BPNT1, SLC6A8, COPS7B, ASPN, EGR1, DAP3, DCAF13, BNIP2, FCGR1A, PPIB, LSM14A, P4HTM, SNCA, CD63, RAG2, AOPEP,
MED4, CRTAC1, RGS13, NEUROG2, HSPB6, BCL2, CAPN1, RAD21L1, HEXA-AS1, ZNF155, TMEM156, CA12, STAB1, RIMS1, FBXO2, CDV3, DMC1, ADAM3A, ZNF749, ST3GAL5, FCN2, TNFRSF10C, TRMT44, TBK1, PNPLA4,
SOX9, MRPS14, CCR6, IRX5, SPHK2, CSNK1G1, DLG1, ELOA2, COL19A1, DAP, TBC1D29P, BDH1, NFATC4, NR5A2, SNCG, DLGAP1, MAP2K5, ZNF814, ADAMTS8, MMP19, CAPN6, GPX5, THAP4, SDS, DDC,
PENK, SIX3, PFDN2, SMAD6, TULP3, TAS2R9, SDHA, TIMM17A, IL13RA1, EPO, FEM1B, FUT7, PPP1R37, BZW1, PTP4A2, CCT2, FOXO1, RNF146, CSN3, DDHD2, SAR1A, MAGEB3, AMBN, EXOSC1, ATF1,
ZNF185, PAX1, SEPTIN2, KIAA0930, NEIL1, ALDH7A1, IRX4, LYST, SHLD2, GTPBP10, RCBTB2, NMUR1, H6PD, PSG3, ZNF606, RARS2, MCTP1, PRKX, AGBL3, PNMT, ANKRD36BP2, LPAR6, USP34, CHRNB4, KCNAB3,
RNLS, TCF7L2, AKAP4, CCN3, ALPL, ACTR3B, RARRES2, SPIB, USP47, NIP7, TWIST1, SPG21, EIF4A2, MRM2, CD81, CYP11A1, ACSL5, MSH4, TPM2, IFT54, LINC00939, MIS18BP1, ATP11A, CPB1, ZNF81,
AGMAT, PUS1, SULT1E1, TASP1, AMZ2, ALPK1, ZC3H15, INSL5, PLIN4, VGLL4, CD2BP2, LSP1, MEG3, FAIM, PRR14, H1-6, SEMA3D, PSAP, PTH2R, MOB1A, MSL1, SUPT16H, MAGIX, POLR2J4, GALNS,
GOLIM4, TFAP2B, TRIM5, TBC1D30, FAM53B, HNRNPA3, LAMP5, MMRN1, HNRNPA1, CTIF, SIX2, CATSPERG, AASDHPPT, CALCA, IER2, SAMM50, CRISP2, SLC52A1, SUPV3L1, GSTA1, SAE1, CNTN5, RGS1, CCT3, MAP7D3,
EZH1, PHAF1, ROCK1, PPP1R16B, ELF5, CLPX, NKAIN1, SPACA1, TNFSF11, RNF19A, MAPKBP1, CTNND1, GRAP, AP2M1, LRRC17, SLTM, PAFAH1B2, ATXN2L, WFDC8, PCF11, ZNF460, ACOXL, TUBBP5, LPAR1, TMPRSS4,
PHF10, MTRF1L, NDUFA5, LRRC14, NKAPD1, CDKN2AIP, ESF1, SMR3B, SLC18A1, COX7A1, CHRNA3, OMD, GPR22, GNGT1, GABRA6, NPY2R, MCF2, ULK4, ARL6IP5, CHRNB3, NAP1L4, HAVCR1, H2AC6, SEMG1, TEX12,
TMPRSS11E, BCL2L2, SHOC2, SPAG8, PMAIP1, UBXN4, MAGEC3, SREK1IP1
